# CPC015 A549 24H-perphenazine-10.0

Organism: Homo sapiens
Source: Enrichr library LINCS L1000 Chem Pert
Set type: genes differentially expressed after treatment with a drug or compound
Resource: https://clue.io/

Up-regulated or higher (48):
USP14, CBFA2T2, ENSA, DTL, ADCY9, DR1, CLU, CLCN7, DNAJC9, MSH6, TTC23, NPM1, GUCY1A1, XIST, ALMS1, GOSR2, TRIM13, BCL7B, GET3, CHCHD7, ALOX5AP, MIA2, CHRDL1, FBXO11, NIPSNAP1,
CDK2, PLS1, CA12, BBC3, DSG2, ATP6V0E1, CEP68, ITGA8, GNG5, HBS1L, IDH1, TNK2, GNB5, NR0B1, L1CAM, ASCL1, AMZ2, ARHGAP28, WWC2, CACYBP, RETREG2, NAXD, ASB4

Down-regulated or lower (29):
- SPICE1 (spindle and centriole associated protein 1)
- AGL (amylo-alpha-1,6-glucosidase and 4-alpha-glucanotransferase)
- GAPDH (glyceraldehyde-3-phosphate dehydrogenase)
- EPHA3 (EPH receptor A3)
- LAMB4 (laminin subunit beta 4)
- GJB3 (gap junction protein beta 3)
- CALU (calumenin)
- LAMA2 (laminin subunit alpha 2)
- TSPAN4 (tetraspanin 4)
- DVL1 (dishevelled segment polarity protein 1)
- BIN3-IT1 (BIN3 intronic transcript 1)
- AKT1 (AKT serine/threonine kinase 1)
- ATP6V0C (ATPase H+ transporting V0 subunit c)
- IDE (insulin degrading enzyme)
- COX7C (cytochrome c oxidase subunit 7C)
- CENPC (centromere protein C)
- KNG1 (kininogen 1)
- CPA2 (carboxypeptidase A2)
- NALF2 (NALCN channel auxiliary factor 2)
- EPS8 (EGFR pathway substrate 8, signaling adaptor)
- AURKA (aurora kinase A)
- PRPF18 (pre-mRNA processing factor 18)
- DBH (dopamine beta-hydroxylase)
- ATP2A3 (ATPase sarcoplasmic/endoplasmic reticulum Ca2+ transporting 3)
- TMEM109 (transmembrane protein 109)
- ABCG1 (ATP binding cassette subfamily G member 1)
- XBP1 (X-box binding protein 1)
- PMP22 (peripheral myelin protein 22)
- DBI (diazepam binding inhibitor, acyl-CoA binding protein)
